# LJP006 HME1 24H-ZSTK-474-10

Organism: Homo sapiens
Source: Enrichr library LINCS L1000 Chem Pert
Set type: genes differentially expressed after treatment with a drug or compound
Resource: https://clue.io/

Up-regulated or higher (149):
HDAC9, SPRY2, TFPI, NUPR1, SYF2, GULP1, OSBPL10, DUSP22, FYN, HMGA2, LAMB3, ETHE1, CFD, IDS, ITPR3, CREBL2, EIF3E, DUSP10, S100P, SPON2, TLE1, OPTN, EIF3F, AHNAK, ANKRD36B,
RPL22, AREG, LMBRD1, LETMD1, ABCA1, EIF3G, RNMT, IRS1, INPP4B, KLF6, HLA-E, NOP53, IGF1R, IGBP1, CXCL8, RIOK3, NDRG1, CD55, CTSK, LTA4H, SNHG32, IFITM1, AMIGO2, DHRS7, NEAT1,
FTH1, RPL28, CAMLG, LEPROT, SOS2, SQSTM1, FGF13, FXR1, INSR, PTEN, MET, EDN3, H2AC25, AHNAK2, IGF2BP2, IMPDH2, RARRES1, ISG20, RB1CC1, LIMS1, SST, SGCE, RNASET2, VNN1, LRP10,
MYC, FAXDC2, RPL31, IRS2, ZNF277, VAT1, PGLS, N4BP2L1, LXN, SLC30A1, OGT, TFPI2, LYST, RPL36, MME, FOXO4, NBR1, GOLGA8A, IFI27, LGALS3, CDKN1C, CCDC92, MTMR11, MAF, MEF2C,
LAMA3, EGFR, CCN2, LAMC2, BNIP3L, CTDSP2, NPC1, ZNF91, ATP9A, NPC2, SERINC1, DUSP4, FCGBP, PPP1R15A, EIF4B, NR4A2, FMOD, GCNT3, PTPRE, MXI1, MAFF, ADA2, KLHL24, SDCBP, GBP2,
BTG1, EGR3, SOX4, RGS10, MMP1, CDK19, ATP2B1, TPP1, PLEKHA5, ST6GALNAC2, POLR1D, IGF2R, TIMP2, KCNN4, PABPC4, SAT1, BHLHE41, PROM1, IFITM2, CELF2, DIAPH2, TNFSF10, HSD17B11, HBP1

Down-regulated or lower (177):
HMGB2, OIP5, HACD3, HMGCS1, PARP2, KIF18B, ENO1, ACAT2, GABBR2, RACGAP1, HMMR, ESPL1, VRK1, TYMS, RAD51, PWP1, POLR3K, MKI67, EMP2, AUTS2, CDC25A, UBE2C, ANP32E, SCD, MYCBP,
PEA15, DEPDC1, KPNA2, NCAPG, CENPA, BUB1, PCNA, SMC1A, ATAD2, IGL, TRIP13, KIF20A, ICMT, CENPE, LMNB2, PHGDH, RFC3, SCML1, DCXR, ORC6, MCM5, CNN3, IDI1, NCAPG2, MSMO1,
RPA3, MCM4, EXO1, FBXO5, YKT6, MYBL1, CDK2, NQO1, MCM3, GBP1, NEIL3, RFC5, TUBG1, CDC6, DLGAP5, TMPO, DHCR24, DDIT4, HJURP, NEK2, SPP1, DTL, CDCA3, FEN1, UCHL1,
UBE2S, MAD2L1, PLOD2, CEP55, MELK, FANCI, UAP1, MCM6, TIMELESS, EBP, CDCA8, GINS2, PCLAF, CDC20, SQLE, SRSF3, KIF4A, PCOLCE2, H2AX, INSIG1, SMC2, CKS2, TUBB3, NLRP2, SNRPG,
LMNB1, STMN1, CDKN3, NDC80, PBK, DBF4, SRSF7, RAD51C, NUSAP1, CSRP2, RHOB, GINS1, APOBEC3B, CIT, BRCA1, CCNA2, KIF11, EZH2, PPP1R3C, CEP15, SKP2, AURKA, CKAP2, LIG1, CKS1B,
ADI1, CCNF, CDC42, RRM2, ASPM, ELOVL6, CDC7, CDK1, ZWINT, MCM10, CDH1, TSPAN13, KIF23, HILPDA, GTSE1, TPX2, DHCR7, NPY, CCL19, LUM, MCAM, SMC4, SPC25, TACC3, PLK1,
CCNE1, PRC1, SHCBP1, TOP2A, MYBL2, BIRC5, CENPN, NPR3, CTPS1, H2AZ1, CENPU, DBI, MARS1, EIF4E, DONSON, NCAPH, FOXM1, FASN, HAT1, CACYBP, SUV39H1, TK1, COL1A1, GCLM, ASF1B,
AURKB, TUBB4B
